# Vinorelbine-1.5 mg/kg in Saline-Rat-Heart-5d

Organism: Rattus norvegicus
Source: Enrichr library DrugMatrix
Set type: genes differentially expressed in rat or human cells and tissues after a compound
Resource: https://ntp.niehs.nih.gov/drugmatrix/

Up-regulated or higher (294):
Med1, Snw1, Rai14, Daam1, Lamp2, Vegfa, Ak3, Cdk19, Ints13, Pum1, Cdc42, Dyrk2, Gapvd1, Vezf1, Hddc2, Marcks, Itm2c, Ube2b, Igfbp5, Wdfy1, Desi2, Hdac5, Sertad2, Ttc28, Homer2,
Apln, Pccb, Pfdn1, Glod5, Ccnd2, Ebf1, Pgap6, Vps51, Dst, Psma4, Maf, Klf6, Rrad, Ddx6, Rpp25l, Adamts1, Mmp2, Ccnt2, Trappc5, Lmo4, Hacd2, Pgap2, Etf1, Fam111a, Sc5d,
Gatad2a, Qki, Gsk3b, Slc38a2, Stt3b, Usp7, Hccs, Wdr37, Rbm25l1, Zbtb7a, Tsc22d2, Abcb10, Usp2, Chd7, Eif3a, Arhgef12, Acta2, Tceal9, Tsc22d4, Rxrg, Rasa1, Eps8, Rab12, Npm1, Tmem256,
Cldnd1, Gnao1, Chd4, Prkaa2, Ikzf5, Map3k12, Kmt2e, Wipf1, Ube2g1, Hip1, Tmed9, Bach1, Chst10, Inhbe, Pecr, Capn15, Pxmp4, Abi3bp, Ldb3, Bmpr1a, Ppp3ca, Hmga2, Cblb, Cpne3, Camk2n1,
Fyttd1, Paics, Kmt5a, Oxr1, Lman1, P4ha1, Scn7a, Mtmr9, Kcnk3, Dcn, Add3, Gldc, Ppp1r18, Il6st, Tsn, Adora3, Cxxc5, Tcp1, Ccdc86, Thada, Cnot7, Hrg, Prkar2a, Slc6a18, Slc25a30,
Gja1, Slc4a4, Hspa5, Baat, Cisd1, Tob2, Psmd4, Slk, Spon1, Stx4, Penk, Mrpl43, Tor1aip1, Sars1, Plpp3, Ttn, Rnf166, Cox8b, Klf4, Camk2g, Gda, Cox17, Use1, Nf1, Loxl2,
Fth1, Eef2, Lmod2, Mrpl18, Nt5e, Palm2akap2, Hectd1, Myadml2, Hipk2, Sox4, Ednrb, Clcn1, Ahdc1, Park7, Copz1, Gpatch8, Spop, Utp3, Fos, Ubl3, Casq2, Mef2a, PMF31, Mxd4, Inpp4b,
Rgs5, Csde1, Acta1, Ppargc1a, Synj2, Stat3, Dnajb9, Rab8b, Zfp36l1, Nfib, Mrps5, Pts, Irf2bpl, Mterf4, LOC682217, Cul5, Srrm2, Id2, Rbsn, Pcmtd2, Ehd4, Papola, Aoc3, Pabir1, Tcf4,
Rpp14, Cyp51, Rabl6, Scn4a, Cd47, Bmpr2, Cavin1, Klf9, Rhoa, Egln1, Slc7a9, Magt1, Fitm2, Cycs, Cipc, Nptxr, Nexn, Cdh13, Brd2, Abcc1, Btg2, Cacna2d1, Erg, Rtn4, Rock2,
Fam162a, Slc25a4, Tubb5, Psen1, Popdc2, Ddx24, Hand1, Sert1, Glul, Rcor1, Cbll1, Clp1, Anp32a, Tacr1, Cisd2, Dlgap4, Akap1, Creg1, Itgb1bp2, Klf7, Mag, Trio, Tmem263, Wbp1l, Akap4,
Gpr21, Nlgn2, Uqcc2, Mylk3, Arid1b, Atp2b1, Ybx1, Myo9b, Sparcl1, G0s2, Txnip, Banf1, Secisbp2l, Fads3, Atp6v1c1, Mtdh, Dusp7, Dapk1, Ndufb11, Msi2, Clic2, Abi1, Jmjd1c, Kcna2, Mrpl45,
Pdlim5, Cul3, Bcr, Acsl1, Aifm1, Galnt2, Txlnb, Isg20l1, Zdhhc20, Sgcb, Macrod1, Cpd, Usf2, Lrp6, Mpp1, Mgat3, Atp5f1a, Tmed7, Msl2

Down-regulated or lower (306):
RT1-Da, Micos10, Sirt5, Anp32e, Mtus1, Calm2, Idh3g, Gspt1, Araf, Arf5, Sorbs1, Cox18, Tpm1, Ldhb, Pgk1, Agrn, Hadh, Hspb8, Pth2r, Eif5, Prdx2, Lamp1, Mrps35, Rnf10, Chmp5,
Mgp, Pnrc2, Ehd2, Mrpl9, Sptbn1, Ctbp1, Tnni3, Hadhb, Rpl23, Gnb1, Zfp638, Dsp, Kgd4, Habp4, Copb2, Bri3, RGD1561181, Aldh6a1, Scp2, Ifngr1, Akap17a, Ndufb5, Nploc4, Psmb7, LOC685548,
Ptgr2, Dcph1, Smim7, Coa5, Hk1, Pacc1, Ankrd10, Mlycd, Lamtor1, Lrpprc, Sox18, Sypl1, Acaa2, Tns1, Fundc1, Pcbp1, Gstp1, Serf2, Hhatl, Srsf11, Dnaja2, Tmed2, Vdac3, Col4a5, Hspb6,
Ran, Bzw2, Card19, Psme1, Raly, Akr1b1, Rere, Vim, Clu, Rraga, Lamb1, Sesn1, Arl6ip5, C1h11orf58, Nudt4, Slc12a7, Ldhal1, Arf4, Snx3, Psma6, Dennd5a, Sub1, Ppa1, Cox7b, Atp5f1d,
Hopx, Sparc, Slain2, Acadm, Cav1, Arl8b, Tmem14c, Mrps9, Alas2, Lmcd1, Tpt1, Ndufv2, Calm3, Chchd3, Mrps23, Fh, Hprt1, Ibsp, Dlat, Plpp7, Coq3, Fblim1, Rps11, Kiaa1191, Cd36,
Psma1, Myh9, Arid2, Pfkm, Crat, Atp5mc1, Luc7l2, Cavin3, Marchf6, Rpl29, Zeb1, Cox7a2l, Ptgis, Nap1l4, Tmem65, Rnps1, Decr1, Hcfc1r1, Atp5pb, Col4a1, Sod2, Dhrs7c, Csrp3, Kat2b, Pdk1,
Tspan12, Wdr13, Cidea, Rpl39, Rps10, Rps6, Tmem50b, Cpt1b, Vdac2, Hsbp1, Tle5, Agl, Hspe1, Ndrg4, Atp5mf, Acot13, Mdh1, Tep1, Rnase4, Ndufa5, Pnpla2, Grpel1, Pde4dip, Maf1, Tspan3,
Ola1, Mtx2, Atp5po, Srsf5, Myl3, Akr1a1, Casq1, Acox1, Selenof, Dusp3, Sod1, Ltbp4, Slc25a3, Phldb1, Mrps12, Rpl32, Mrfap1, Cpt2, Cox6a2, Urod, Atp5mc3, Uqcrh, C1qbp, Arhgap21, Pdlim3,
Poglut3, Coq10a, Oxa1l, Rack1, Ezr, Samm50, Dstn, Dab2ip, Nnt, Shank3, Rps15, Rpsa, Ndufaf8, Mdh2, Dnpep, Ppif, Sdhd, Timm10, Hspa8, Vps29, Fhl2, Apoo, Cs, Lsm5, Cops9,
Nme2, Cryab, Mybpc3, Tbca, Ndufs7, Gpx3, Pgam1, Fhl1, Mpc1, Dhrs11, Nek7, Fabp4, Ldha, Tcp11l2, Bola3, Rps8, Pole4, Tnni3k, Cltc, Rpl10, Pdlim1, Ndufa10l1, Ptpn11, Bpgm, Nsa2,
Pdp1, Ppp1cb, Rbm39, Selenop, Tmem50a, Jam2, Immt, Rtl8a, Mims1, Uqcrc2, Mrpl17, Afg3l2, Babam2, Prph, Mlip, Cd74, Atp1b1, Fmc1, C20h6orf136, Phb2, Mtch2, Mrps16, Sdcbp, Hipk1, Actn2,
Nrep, Plec, Btbd1, Ckm, Dennd2b, Dek, Prdx1, LOC690109, Zfand6, Tsc22d1, Cstb, Rab11a, Gdi2, Atp5mc2, Sec31a, Ppp2r1b, Tmem38a, Rhot1, Mfn2, Sdhb, Rbis, Rps3a, Hmgn3, Rcan2, Adamtsl4,
Eif4a1, Pttg1ip, Nedd8, Dram2, Ywhah, Ndufb8
